# Erdafitinib _A-172

Organism: Homo sapiens
Source: Harmonizome dataset Tahoe Therapeutics Tahoe 100M Perturbation Atlas
Set type: drug perturbation
Association: gene-drug perturbation associations by differential expression of gene following drug perturbation
Measurement: gene expression by RNA-seq

Erdafitinib perturbation in A-172 cell line (Tahoe Therapeutics)

Increased expression (100):
- DCBLD2 (discoidin, CUB and LCCL domain containing 2)
- HSP90AB1 (heat shock protein 90 alpha family class B member 1)
- LDHA (lactate dehydrogenase A)
- CSTB (cystatin B)
- CD44 (CD44 molecule (IN blood group))
- DST (dystonin)
- PALM2AKAP2 (PALM2 and AKAP2 fusion)
- TPM3 (tropomyosin 3)
- FNDC3B (fibronectin type III domain containing 3B)
- ABCA1 (ATP binding cassette subfamily A member 1)
- FLNB (filamin B)
- SPTBN1 (spectrin beta, non-erythrocytic 1)
- RUNX1 (RUNX family transcription factor 1)
- MYH9 (myosin heavy chain 9)
- HDAC9 (histone deacetylase 9)
- KLF7 (KLF transcription factor 7)
- CENPF (centromere protein F)
- UAP1 (UDP-N-acetylglucosamine pyrophosphorylase 1)
- BHLHE40 (basic helix-loop-helix family member e40)
- MAP1B (microtubule associated protein 1B)
- AKT3 (AKT serine/threonine kinase 3)
- EEF2 (eukaryotic translation elongation factor 2)
- PDIA6 (protein disulfide isomerase family A member 6)
- ELL2 (elongation factor for RNA polymerase II 2)
- STAT1 (signal transducer and activator of transcription 1)
- SET (SET nuclear proto-oncogene)
- ITGB1 (integrin subunit beta 1)
- APP (amyloid beta precursor protein)
- FBXL7 (F-box and leucine rich repeat protein 7)
- MT2A (metallothionein 2A)
- NDRG1 (N-myc downstream regulated 1)
- GBE1 (1,4-alpha-glucan branching enzyme 1)
- SPTAN1 (spectrin alpha, non-erythrocytic 1)
- NFE2L1 (NFE2 like bZIP transcription factor 1)
- KCNMA1 (potassium calcium-activated channel subfamily M alpha 1)
- FBN1 (fibrillin 1)
- ENO1 (enolase 1)
- HSP90AA1 (heat shock protein 90 alpha family class A member 1)
- PHLDA1 (pleckstrin homology like domain family A member 1)
- CANX (calnexin)
- TOP2A (DNA topoisomerase II alpha)
- HIVEP2 (HIVEP zinc finger 2)
- ITGA2 (integrin subunit alpha 2)
- SFTPA2 (surfactant protein A2)
- PRRC2C (proline rich coiled-coil 2C)
- GLS2 (glutaminase 2)
- P4HA1 (prolyl 4-hydroxylase subunit alpha 1)
- RHOBTB3 (Rho related BTB domain containing 3)
- HNRNPA1 (heterogeneous nuclear ribonucleoprotein A1)
- PPFIBP1 (PPFIB scaffold protein 1)
- FTH1 (ferritin heavy chain 1)
- SOD2 (superoxide dismutase 2)
- TNIP1 (TNFAIP3 interacting protein 1)
- HSP90B1 (heat shock protein 90 beta family member 1)
- FNIP1 (folliculin interacting protein 1)
- PLOD2 (procollagen-lysine,2-oxoglutarate 5-dioxygenase 2)
- YWHAZ (tyrosine 3-monooxygenase/tryptophan 5-monooxygenase activation protein zeta)
- ITPRID2 (ITPR interacting domain containing 2)
- SRRM2 (serine/arginine repetitive matrix 2)
- RND3 (Rho family GTPase 3)
- LOC112694756 (uncharaterized LOC112694756)
- ARRDC3 (arrestin domain containing 3)
- NAV2 (neuron navigator 2)
- MKI67 (marker of proliferation Ki-67)
- LOX (lysyl oxidase)
- MSN (moesin)
- ERRFI1 (ERBB receptor feedback inhibitor 1)
- RTN4 (reticulon 4)
- ATP13A3 (ATPase 13A3)
- ZNF292 (zinc finger protein 292)
- PDIA3 (protein disulfide isomerase family A member 3)
- HSPD1 (heat shock protein family D (Hsp60) member 1)
- EIF4G1 (eukaryotic translation initiation factor 4 gamma 1)
- ANXA5 (annexin A5)
- DSPP (dentin sialophosphoprotein)
- ERBIN (erbb2 interacting protein)
- LAMC1 (laminin subunit gamma 1)
- PABPC1 (poly(A) binding protein cytoplasmic 1)
- ZNF148 (zinc finger protein 148)
- PBX3 (PBX homeobox 3)
- GLIS3 (GLIS family zinc finger 3)
- MBNL2 (muscleblind like splicing regulator 2)
- ANO6 (anoctamin 6)
- BNIP3L (BCL2 interacting protein 3 like)
- KIF5B (kinesin family member 5B)
- MB21D2 (Mab-21 domain containing 2)
- RPS12 (ribosomal protein S12)
- PTPN14 (protein tyrosine phosphatase non-receptor type 14)
- EIF4G2 (eukaryotic translation initiation factor 4 gamma 2)
- AFF4 (ALF transcription elongation factor 4)
- NPM1 (nucleophosmin 1)
- CALM1 (calmodulin 1)
- OGA (O-GlcNAcase)
- SCARB2 (scavenger receptor class B member 2)
- MDM2 (MDM2 proto-oncogene)
- USP9X (ubiquitin specific peptidase 9 X-linked)
- SMG1 (SMG1 nonsense mediated mRNA decay associated PI3K related kinase)
- MEF2A (myocyte enhancer factor 2A)
- SUPT6H (SPT6 homolog, histone chaperone and transcription elongation factor)
- ABL2 (ABL proto-oncogene 2, non-receptor tyrosine kinase)

Decreased expression (100):
VIM, IGFBP3, GAPDH, TMSB10, HSPA5, PLAT, PTMA, HLA-B, SPARC, LMNA, DIRAS3, ADAMTS6, TPT1, CAVIN1, COL5A1, S100A10, CCND1, RABGEF1, ABI3BP, HLA-C, RPS24, SERPINE1, ACTG1, KCNQ5, AHNAK,
S100A6, SLC39A11, KRT81, FN1, PRSS23, CUX1, MX2, ZC3HAV1, CDH13, RPL28, SUCNR1, RPS15, SORBS2, SCD, KDM4B, PPIB, NAV1, COL1A1, HSPB1, RRBP1, TM4SF1, FLT1, ZFP36L1, ISG15, ADARB1,
RPLP2, CHCHD2, RPL35A, RPL38, DGKG, LRRC17, RPS6, CD99, WSB1, ENO2, GTF2IRD1, FTL, ULK1, GNB4, CACNA2D3, MTDH, ZMYND8, THY1, SLC25A37, RAB1A, SLC38A1, GNB1, IFITM1, CD81, YWHAB,
TMEM158, INTS6, SEC61G, MAP4, DLG1, MYL12B, THBS2, CYTH3, RPS11, EDF1, RPS23, GFPT1, DKK3, P4HA2, SERF2, H3-3B, RPS21, GSTO1, CTSD, ERGIC1, IL7R, DCLK2, HM13, TNS3, IER3
